CPC009 MCF7 6H-BRD-K83670234-10.0
Homo sapiens, Enrichr library LINCS L1000 Chem Pert

Set type: genes differentially expressed after treatment with a drug or compound
Resource: https://clue.io/

Up-regulated or higher (137):
- ABHD2 (abhydrolase domain containing 2, acylglycerol lipase)
- ACOX1 (acyl-CoA oxidase 1)
- ACSF2 (acyl-CoA synthetase family member 2)
- ADCY9 (adenylate cyclase 9)
- ADSL (adenylosuccinate lyase)
- AGRN (agrin)
- AHCY (adenosylhomocysteinase)
- AHCYL2 (adenosylhomocysteinase like 2)
- AKAP17A (A-kinase anchoring protein 17A)
- ALDH3A2 (aldehyde dehydrogenase 3 family member A2)
- ALDH7A1 (aldehyde dehydrogenase 7 family member A1)
- ALG8 (ALG8 alpha-1,3-glucosyltransferase)
- ANGPT2 (angiopoietin 2)
- APMAP (adipocyte plasma membrane associated protein)
- APOA1 (apolipoprotein A1)
- APOE (apolipoprotein E)
- ATN1 (atrophin 1)
- ATP2B1 (ATPase plasma membrane Ca2+ transporting 1)
- ATP6V0A1 (ATPase H+ transporting V0 subunit a1)
- ATXN2L (ataxin 2 like)
- BAZ2A (bromodomain adjacent to zinc finger domain 2A)
- BCKDHB (branched chain keto acid dehydrogenase E1 subunit beta)
- BNIP3 (BCL2 interacting protein 3)
- BRD3OS (BRD3 opposite strand)
- BRD4 (bromodomain containing 4)
- C2CD2L (C2CD2 like)
- C2orf68 (chromosome 2 open reading frame 68)
- C2orf72 (chromosome 2 open reading frame 72)
- C6orf120 (chromosome 6 open reading frame 120)
- CACTIN (cactin, spliceosome C complex subunit)
- CCDC7 (coiled-coil domain containing 7)
- CDC14B (cell division cycle 14B)
- CEACAM3 (CEA cell adhesion molecule 3)
- CHRNA2 (cholinergic receptor nicotinic alpha 2 subunit)
- CIB2 (calcium and integrin binding family member 2)
- CLCN4 (Cl-/H+ antiporter 4)
- CLCNKB (chloride voltage-gated channel Kb)
- CLDN7 (claudin 7)
- CNPPD1 (cyclin Pas1/PHO80 domain containing 1)
- COL11A1 (collagen type XI alpha 1 chain)
- COLGALT2 (collagen beta(1-O)galactosyltransferase 2)
- COPS7B (COP9 signalosome subunit 7B)
- COPS8 (COP9 signalosome subunit 8)
- COX7C (cytochrome c oxidase subunit 7C)
- CPA2 (carboxypeptidase A2)
- CPNE6 (copine 6)
- CTBP2 (C-terminal binding protein 2)
- CTRB2 (chymotrypsinogen B2)
- CTTN (cortactin)
- DDB2 (damage specific DNA binding protein 2)
- DDX28 (DEAD-box helicase 28)
- DOCK2 (dedicator of cytokinesis 2)
- DOCK9 (dedicator of cytokinesis 9)
- DPT (dermatopontin)
- DRD1 (dopamine receptor D1)
- DRP2 (dystrophin related protein 2)
- EFHD1 (EF-hand domain family member D1)
- EFR3B (EFR3 homolog B)
- EI24 (EI24 autophagy associated transmembrane protein)
- ENPP1 (ectonucleotide pyrophosphatase/phosphodiesterase 1)
- EPAS1 (endothelial PAS domain protein 1)
- EPS8L2 (EPS8 signaling adaptor L2)
- ERAL1 (Era like 12S mitochondrial rRNA chaperone 1)
- FPGS (folylpolyglutamate synthase)
- GNG5 (G protein subunit gamma 5)
- GPR85 (G protein-coupled receptor 85)
- HDGFL3 (HDGF like 3)
- HGD (homogentisate 1,2-dioxygenase)
- HLA-DRA (major histocompatibility complex, class II, DR alpha)
- ID3 (inhibitor of DNA binding 3)
- ID4 (inhibitor of DNA binding 4)
- IDH2 (isocitrate dehydrogenase (NADP(+)) 2)
- IDS (iduronate 2-sulfatase)
- IGF2R (insulin like growth factor 2 receptor)
- IGFALS (insulin like growth factor binding protein acid labile subunit)
- IL17RB (interleukin 17 receptor B)
- IMPG1 (interphotoreceptor matrix proteoglycan 1)
- IQCC (IQ motif containing C)
- ITCH (itchy E3 ubiquitin protein ligase)
- ITGA2 (integrin subunit alpha 2)
- ITGB4 (integrin subunit beta 4)
- ITPR3 (inositol 1,4,5-trisphosphate receptor type 3)
- KCNMA1 (potassium calcium-activated channel subfamily M alpha 1)
- KIF22 (kinesin family member 22)
- KLHL20 (kelch like family member 20)
- KNG1 (kininogen 1)
- KNOP1 (lysine rich nucleolar protein 1)
- KRT18 (keratin 18)
- KRT4 (keratin 4)
- LARP1 (La ribonucleoprotein 1, translational regulator)
- LCN2 (lipocalin 2)
- LEPR (leptin receptor)
- LOC644450
- LOX (lysyl oxidase)
- MAP3K3 (mitogen-activated protein kinase kinase kinase 3)
- MAPKBP1 (mitogen-activated protein kinase binding protein 1)
- MIS18A (MIS18 kinetochore protein A)
- MTCL1 (microtubule crosslinking factor 1)
- MTCL2 (microtubule crosslinking factor 2)
- NEMP1 (nuclear envelope integral membrane protein 1)
- NOP14-AS1 (NOP14 antisense RNA 1)
- NOX1 (NADPH oxidase 1)
- NPHS1 (NPHS1 adhesion molecule, nephrin)
- NPR2 (natriuretic peptide receptor 2)
- NR2E3 (nuclear receptor subfamily 2 group E member 3)
- NRF1 (nuclear respiratory factor 1)
- NRXN2 (neurexin 2)
- NTRK2 (neurotrophic receptor tyrosine kinase 2)
- OLFM1 (olfactomedin 1)
- OSBPL1A (oxysterol binding protein like 1A)
- OSM (oncostatin M)
- PATJ (PATJ crumbs cell polarity complex component)
- PNLIPRP2 (pancreatic lipase related protein 2 (gene/pseudogene))
- PROM1 (prominin 1)
- PRPF18 (pre-mRNA processing factor 18)
- PTMA (prothymosin alpha)
- PTPRC (protein tyrosine phosphatase receptor type C)
- PVR (PVR cell adhesion molecule)
- RADX (RPA1 related single stranded DNA binding protein, X-linked)
- RETSAT (retinol saturase)
- RIPOR1 (RHO family interacting cell polarization regulator 1)
- RNF39 (ring finger protein 39)
- RTN3 (reticulon 3)
- SEC63 (SEC63 protein translocation regulator)
- SNHG32 (small nucleolar RNA host gene 32)
- STAC (SH3 and cysteine rich domain)
- TAFAZZIN (tafazzin, phospholipid-lysophospholipid transacylase)
- TBC1D1 (TBC1 domain family member 1)
- TGM2 (transglutaminase 2)
- TM4SF1 (transmembrane 4 L six family member 1)
- TMEM230 (transmembrane protein 230)
- TP53AIP1 (tumor protein p53 regulated apoptosis inducing protein 1)
- ZNF148 (zinc finger protein 148)
- ZNF329 (zinc finger protein 329)
- ZNF821 (zinc finger protein 821)
- ZNF83 (zinc finger protein 83)
- ZNF862 (zinc finger protein 862)

Down-regulated or lower (114):
ACTL7B, ACTL8, ADAM11, ADAMTS8, AGK, ALDOB, ALDOC, ANGPTL2, ANKRD10, ANKRD36BP2, ANXA11, AOC4P, APLP2, AQP3, ARHGAP25, ARHGAP32, ASMTL-AS1, ATP2C1, ATP8B3, ATP9A, AURKB, B3GNT1, BABAM2, BACH1, BECN1,
BLNK, BLOC1S1, BMP15, BSPRY, CAB39, CACNA1I, CCNA1, CCNC, CD3G, CD4, CDT1, CELF2, CEP131, CEP85, CHD3, CHRNA5, CLEC16A, COPS8, CPT2, CSNK1G1, CSNK2A1, CX3CR1, CYLD, CYP4A11, DAXX,
DDX41, DENR, DIAPH1, DMAC2L, ECH1, EED, EGFR, EGR4, ELK4, EPB41L2, ERAP1, FBXW12, FKBP4, FUBP1, FZD8, GADD45A, GHITM, GOLGB1, GOSR2, GPX7, H2AC8, HEG1, HESX1, HFE, HLA-B,
HNRNPDL, HNRNPM, HROB, ICAM3, IDS, IGHM, IPO13, JMJD6, KLHL21, KRT8P12, LIPA, LYRM1, NOSIP, NR1I2, NRAS, NUP93, NUSAP1, OSGIN1, OXA1L, PCM1, PLOD2, PLSCR3, PPIL2, PPP1R17, PRG4,
PRUNE1, PSMA7, PTK2B, RPN1, SFN, SLC35A1, STAT1, STAT5B, TCF20, TFDP1, TP53BP1, TSPAN3, VPS28, ZNF586
